Calcified Tricuspid Aortic Valves GSE55492 1
Homo sapiens, Enrichr library RNAseq Automatic GEO Signatures Human

Study: GSE55492
Set type: genes differentially expressed between conditions of a GEO RNA-seq study

Up-regulated or higher (250):
A2M, ACAN, ADAM28, ADAMDEC1, ADAMTS12, ADARB1, ADRA2A, AFAP1, AHNAK2, AMACR, AMPD3, ANGPT2, ANKRD10, APBA2, APCDD1L, APOBEC3H, ARHGDIB, ARHGEF3, ARL4C, ASAP1, ATXN1, AUTS2, BCL11B, BEND6, BGLAP,
BIN2, BMAL2, C1QTNF3, C4BPB, CA12, CACNA1C, CACNA1H, CACNA2D4, CACNB3, CADM1, CAPRIN2, CARD11, CASK, CBX4, CBX8, CD2, CD22, CD247, CD3D, CD3E, CDC42EP3, CDH11, CDH6, CDK6, CDKN2A,
CDKN2B, CFI, CGREF1, CHSY3, CLDN14, CLTCL1, COL10A1, COL11A1, COL12A1, COL8A1, CPZ, CRABP2, CREB3L1, CRHBP, CSGALNACT2, CTHRC1, CTSW, CXCL12, DCBLD1, DDB2, DENND1C, DGKA, DIO2, DIRAS1, DLG2,
DNAJC22, DOCK10, DUXAP9, EDNRA, EFNB3, ELAPOR2, ENPP2, EPS8L1, EPS8L2, ESM1, EVI2B, F2RL1, FAP, FARP1, FAT1, FCGBP, FCGR1A, FCGR1BP, FCGR1CP, FCGR3A, FCGR3B, FCMR, FCN3, FGF1, FGF7,
FN1, FNDC1, FRMD4B, FYB1, GALNT3, GALNT5, GAP43, GIPC3, GIT2, GLI3, GPR68, GPR84, GPR85, GPR88, GSC, GUCY1A1, GUCY1B1, GZMA, HIP1, HLA-DRA, HOPX, HTRA1, IBSP, ICAM5, IGFBP1,
IGHG2, IGHG3, IGHV3-74, IGHV6-1, IGKV2-30, IGLC2, IGSF21, IL21R, IL7, IL7R, INHBA, ITGA11, ITGAL, ITGBL1, ITK, JAG2, KCNC3, KCNE4, KCNJ15, KCNN4, KRT14, KRT16, KRT17, KRT18, LAMP5,
LCP2, LHX6, LINGO1, LRRC15, LUM, LURAP1L, LY9, LYN, LYPD1, MAP3K7CL, MARCHF1, MC1R, MFAP5, MMP11, MMP9, MNDA, MOXD1, MTCL1, MXRA5, MYO10, MYO1E, MYOF, MYOZ1, NELL2, NKD1,
NOTCH3, NTM, NUAK1, NXF3, NXPH4, OLFML2B, OSBPL10, OSBPL3, PARP15, PCDH1, PCDH18, PLAU, PLEK2, PLEKHN1, PLEKHS1, PLPPR4, PRKY, PRSS23, PRSS35, PTGER4, PTPN7, PTPRC, PYHIN1, RASGEF1A, RGS4,
ROR2, RPGRIP1, RUNX2, SCG2, SCIN, SCUBE2, SEZ6L2, SFRP2, SH3KBP1, SH3RF3, SIGLEC15, SIPA1L2, SLAMF1, SLAMF7, SLC20A1, SLC2A5, SLC44A3-AS1, SLC6A6, SLPI, SMPDL3B, SP140, SPRED3, SSH1, STK38, STMN2,
SUGCT, SULF1, SYNJ2, SYT12, SYT8, SYTL2, TBC1D10C, TCHH, TENM4, THY1, TLR7, TMEM119, TMEM200A, TNFAIP6, TNFSF11, TNK1, TRAF3IP3, TRERF1, TRPV4, TSHZ3, TSPAN11, TSPAN15, TUBB3, VCAM1, VDR

Down-regulated or lower (250):
AC009133.22, ACADL, ACSF2, ADA, ADAM11, ADCYAP1R1, ADGRB3, ADRB1, AKAP19, AMH, ANGPTL4, ANGPTL7, ANKFN1, APOA1, AQP7, ARL14EP, ASTN1, ATOH8, ATP1A2, ATRNL1, BAIAP2, BAMBI, BCAR3, BCRP2, BEX2,
BEX3, BMX, BOC, BUD23, C1orf21, C8orf88, CADM2, CADM4, CASD1, CASTOR1, CAV1, CBLN1, CCBE1, CCDC12, CCDC69, CD320, CD34, CETN3, CHODL, CHPT1, CHST7, CHST9, CITED4, CKS1B, CLDN10,
CLEC3B, CMTM5, CNNM1, CNTFR, COCH, COL4A3, COL4A4, COL6A6, COL9A1, CSDC2, CTF1, CYB5A, CYGB, CYP8B1, CYSTM1, DHCR7, DHODH, DIPK2A, DKC1, DNAL4, DPY19L2, DRP2, ECH1, ECHDC1, EIF1,
EMILIN3, ENHO, EPB41L4B, EPB41L5, EPHA7, EPHB6, ESR1, ETFB, FAHD2A, FAHD2CP, FAM169A, FAM221A, FAM241B, FBXO2, FGFR4, FKBP9P1, FLRT1, FMC1, FOLH1, FOLR1, FP325317.1, FXYD1, GATA5, GNE, GOLGA2P7,
GPBAR1, GPM6A, GPM6B, GPR37L1, GRIK3, HAND2, HAS2, HIF3A, HIPK2, HMGCLL1, HMGN2P15, HNRNPD, HPD, HPR, HSD17B14, HTR4, ICA1L, IGFN1, IGSF10, IL11RA, IL17D, IRS1, IRS2, IRX3, ITLN1,
ITSN1, KIF1A, KLHDC1, LAMC3, LCN12, LONRF2, LRATD2, LRP1B, LTC4S, LYPD6, LYRM1, LYRM7, MAPT, MED30, MGST1, MORN1, MTCL3, MYH14, MYLK3, MYOC, MYORG, NAP1L2, NAT9, NCAM1, NOSIP,
NPR1, NPY, NQO1, NSG1, NYAP1, P2RX6, P2RY1, PACSIN3, PAX7, PDE3B, PDE4D, PDE7B, PGAP4, PHEX, PIR, PKHD1L1, PKIA, PKP2, PLAC9, PLCH1, PLEKHA6, PLLP, PLPP3, PLXNA4, PNMA6A,
PNMT, POLR2F, POLR2I, PPP1CB, PPP1R1B, PPP1R9A, PRCD, PRDX5, PRDX6, PRIMA1, PRKAR2B, PRLR, PTGDS, PTPRG, QPRT, RANGRF, RAPSN, RBP1, RELN, RHOQ, RHOU, RIC3, RIMS4, RND2, RRP9,
SAMD12, SCARA5, SGSM1, SH3RF2, SLC16A12, SLC16A9, SLC1A7, SLC22A17, SLC35F2, SLC6A4, SLC7A4, SLITRK5, SMIM10L2A, SMTNL2, SNURF, SOCS2, SOD1, SORCS1, SPAG16, SRR, SSPOP, SSTR1, STXBP6, SURF6, TBX20,
TCEAL6, TENM3, TLCD4, TM7SF2, TMEM100, TMEM132C, TMEM177, TMEM192, TMEM38A, TMEM67, TPPP, TRHDE, TSPAN7, TSPYL5, TST, TTYH1, TUBB4A, VAMP5, VIPR2, VTN, VWA5B2, WIF1, ZNF189, ZNF599, ZNRF3
